Organism: Rattus norvegicus
Source: Enrichr library DrugMatrix
Set type: genes differentially expressed in rat or human cells and tissues after a compound
Resource: https://ntp.niehs.nih.gov/drugmatrix/

Up-regulated or higher (304):
Acadvl, Acp5, Acta2, Adgre5, Aif1, Akr1a1, Aldh3a2, Anapc11, Apobec1, Apoe, Arap1, Arfgef1, Arhgap45, Arhgdib, Arhgef18, Arhgef3, Arpc1b, Atg101, Atosb, Atp13a1, Atp1a3, Atp1b1, Atp5f1d, Atp5mc3, Bap1,
Bcas2, Bcr, Bloc1s2, Bms1, Bnip3l, Btbd3, C1qa, C1qb, C1qc, C20h6orf136, Cabin1, Capg, Cbll1, Ccdc59, Cd37, Cd8b, Cdh1, Chd3, Cib1, Clic2, Clic5, Clu, Cmtm7, Cmtr1, Cnn2,
Cnp, Cnppd1, Cnpy3, Coa5, Copb2, Cops9, Copz1, Coro1b, Cotl1, Cox14, Cox7a2l, Crebbp, Ctdsp1, Ctse, Ctss, Ctsz, Cuta, Cxcl10, Cxcl12, Cxcl9, Degs1, Dennd4b, Dhrs1, Dhrs11, Dnase1l3,
Dnpep, Dohh, Dpp7, Eef2, Ehd2, Eif3g, Eln, Erp29, Ets1, Eva1b, Ewsr1, Exoc3l4, Ezr, F5, Fam120a, Fbl, Fbln5, Fcgr3a, Fcmr, Fcna, Fermt3, Fgl2, Flna, Fmnl1, Fth1,
Furin, Fxyd2, Gar1, Gda, Gga3, Git2, Gpnmb, Gpsm3, Gss, Gsta2, Gstp1, H2az2, Hal, Hcfc1r1, Hck, Hmox1, Hspa8, Il16, Il2rg, Iqgap3, Isy1, Itgb2, Jak3, Jup, Kdelr1,
Khk, Pnp, Lamp1, Lat, Lck, Ldha, Lgals1, Lgals3bp, Limd2, LOC100910973, LOC366772, LOC641523, Lrba, Lrg1, Lrp1, Lrpap1, Lsm14a, Lsp1, Ly86, Lyz2, Man1c1, Marcksl1, Mast3, Mcpt1, Mfge8,
Mmp12, Msl2, Mvd, Mvk, Myh9, Myo1g, Nap1l4, Ncln, Ndufb8, Ndufs7, Ngdn, Nisch, Nit1, Nkg7, Nop53, Notch1, Npy, Nr1h3, Orm1, Ostf1, Oxa1l, Pan3, Pbx2, Pgap6, Pgghg,
Pgls, Pik3cd, Pip4k2a, Pkn1, Plac8, Plcg1, Plec, Pom121, Ppdpf, Ppp1ca, Ppp1cc, Ppp1r18, Ppp2cb, Ppp3ca, Prcc, Prelid1, Prex1, Prf1, Prg2, Prkd2, Prph, Psmb10, Psmb3, Psmb7, Psmb9,
Psmc4, Psmd13, Psmd3, Psme1, Ptp4a3, Ptpn18, Pts, Puf60, Pycard, Pygo2, Rab11b, Rab29, Rab4b, Rab8b, Ramp2, Rarres2, Rasa3, Rasgrp2, Rassf5, Rela, RGD1561181, Rgr, Rhog, Rpl10, Rpl12,
Rpl29, Rpl32, Rpl6, Rpp30, Rps10, Rps11, Rps15, Rps17, Rps3a, Rps6, Rps7-ps20, Rsad2, RT1-Da, RT1-DMb, S100a4, S100a9, Samd9, Samm50, Sdhb, Septin1, Septin4, Septin9, Serp1, Serping1, Sertad2,
Sh3bgrl3, Shisa5, Slc25a3, Slc45a3, Slc7a7, Smco4, Snw1, Son, Sparc, Srd5a3, Srp68, Srrm2, Srsf5, Stk10, Stk38, Stmp1, Swi5, Tagln2, Taldo1, Tbc1d2b, Tln1, Tmed10, Tmem176a, Tmem223, Tnip1,
Tns1, Tob2, Tpcn1, Trim28, Triobp, Ttyh3, Tubb4b, Tubb5, Txnip, Tyrobp, Ucp2, Unc45a, Unc93b1, Use1, Usf2, Usp3, Vim, Vsir, Wbp2, Wdr1, Ypel3, Ythdf1, Ywhah, Zbtb7a, Zeb1,
Zfp36l1, Zfp36l2, Zfp414, Znrf1

Down-regulated or lower (296):
Adss2, Rack1, Selenof, Dennd5a, Pld2, Sert1, Cdkn2c, Cox5a, Sptbn1, Mrps7, Ivns1abp, Trappc13, Sf3b3, Tcp1, Ran, Fbxo7, Sec11a, Ptcd3, Pfdn5, Sars1, Lypla2, Mgp, Inpp5b, Tfrc, Mpp1,
Cept1, Slc20a2, Hmga2, Ca2, Nedd8, C1qbp, Ptpn7, Slc30a9, Ppp2r5c, Kcna2, Cisd1, Cltc, Phb2, Pcbp1, Hnrnpk, Creg1, Ppp4r3a, Vdr, Mrpl53, Nedd4, Tpt1, Tpm4, Rpsa, Mrps5, Rpl23,
Vegfa, Bpgm, Ghdc, Snx5, Pecr, Tmem14c, Ccni, Ubl3, Dnajc9, Kti12, C1h9orf40, Zfand6, Acsl3, Pgm2l1, Orc6, Pon2, Ranbp9, Pilrb2l2, Racgap1, Tmed2, Hrk, Pcmtd2, Pcsk7, Mmp14, Gclm,
Rrp7a, RGD1563521, Usp1, Tgfbr1, Cd74, Serbp1, Cdk1, Psma1, Cd44, Npm1, Gpbp1, Nxt1, Atad2, Vps51, Cd48, Clcn1, Nipsnap3a, Fundc1, Snrnp27, Cdc50a, Pacc1, Pdcd6ip, Ppp1r9b, Chd4, Il18,
Atp5po, Tprg1l, Xpo7, Kmt2c, Lage3, Rrm1, Paics, Dstn, Bri3, Rpl10a, Uqcrh, Mthfd1l, Banf1, Marchf6, Papss1, Gnb1, Cd36, Ankrd13c, Mpst, Hmgn1, Rheb, Pkd2, Mki67, Morc3, Ncapd2,
Mag, Serpini2, Spon2, Gmfg, Txn1, Ctbp1, Atp5pb, Psmd6, Ptpa, Pabir1, Psmc2, Rbm3, Ddx42, Gsta3, C17h6orf62-ps1, Shmt2, Atp1b3, Cyp1b1, Hrg, Tcp11l2, Nlgn2, Prpf39, Bzw2, Rab5if, G3bp2,
Ccl6, Kel, Gypc, Smox, Mta2, Tmed7, Vdac3, Pcna, Prc1, Pklr, Usp33, Ppp1cb, Immt, Hemgn, Tacr1, Glod5, Chst10, Acaa2, LOC100912041, Ppa1, Smc3, Abhd8, Uba2, Pgam1, Top1,
Ckap5, Ccna2, Atp6v1a, Asic3, Psmd2, Tmpo, Fech, Araf, Alpk3, Stradb, Prps1, Scn4a, Snx3, Fam174a, Slpi, Rps8, Eif4e, Ivd, Akap4, Mcm4, Prkar2a, Cyb5a, Dusp7, Sorbs2, Ldhal1,
Eif4g2, Ciao2b, Thada, Lsm8, Bpnt1, Ssr2, Abcb6, Tardbp, Ybx3, Mgat3, Dnaja2, Fen1, Gdi2, Jchain, Nptxr, Gpha2, Ptpn6, Stmn1, Fcgrt, Macroh2a1, Trim27, Dync1i2, Emb, Glul, Nme2,
Calm2, Lsm5, Alox15, Prdx2, Katnbl1, Haus4, Man2c1, Cdc42, Capn15, Cpeb4, Mrps11, Ltap1, Snrpel1, Asxl1, Baat, Inhbe, Alad, Ndufb11, Tnf, LOC120102456, Nifk, Slc7a12, Gins1, Ypel4, Stap1,
Gldc, Tmed9, Sod1, Ndfip1, Cdk11bl1, Cep85, Urod, Usp14, Foxa3, Mtus1, Popdc2, Ibsp, Usp2, Ddx6, Polr2g, Aurkb, Eef1e1, Arf4, Atp6ap2, Cycs, Eif2s2, Gsr, Esd, Dapk1, Prpsap2,
Hmgb2, Hspe1, HIAT1, Rhoa, Dusp2, Msl1, Acyp1, Mthfd2, Rps20, Papola, Tmcc2, Cdc42ep3, Hprt1, Faap24, Actl6a, Cxcl11, Cndp1, Adora3, Jagn1, Hnrnpm, Zfc3h1

Gene set: Acyclovir-330 mg/kg in Saline-Rat-Spleen-0.25d
